Set: CPC002 PC3 6H-bcl-2 inhibitor-10.0
Species: Homo sapiens
Database: Enrichr library LINCS L1000 Chem Pert
Set type: genes differentially expressed after treatment with a drug or compound
Resource: https://clue.io/

Up-regulated or higher (14):
ALDOB, ANKRA2, AP3S2, BSPRY, CDH3, FOXC2, HSPH1, IGHM, LYRM1, MELK, NREP, PTK2B, WASHC3, ZNF768

Down-regulated or lower (13):
- ACKR4 (atypical chemokine receptor 4)
- AKR1C1 (aldo-keto reductase family 1 member C1)
- API5 (apoptosis inhibitor 5)
- ARHGAP35 (Rho GTPase activating protein 35)
- ASMT (acetylserotonin O-methyltransferase)
- ATF1 (activating transcription factor 1)
- BAHCC1 (BAH domain and coiled-coil containing 1)
- CD55 (CD55 molecule (Cromer blood group))
- HNRNPH3 (heterogeneous nuclear ribonucleoprotein H3)
- IMPDH1 (inosine monophosphate dehydrogenase 1)
- RAB3GAP2 (RAB3 GTPase activating non-catalytic protein subunit 2)
- ZNHIT3 (zinc finger HIT-type containing 3)
- ZSCAN16 (zinc finger and SCAN domain containing 16)
